Set: Acadesine
Species: Homo sapiens
Database: Enrichr library LINCS L1000 Chem Pert Consensus Sigs
Set type: genes differentially expressed after treatment with a drug or compound
Resource: https://maayanlab.cloud/sigcom-lincs/#/Download

Up-regulated or higher (246):
ABAT, ABHD3, ACACA, ACSL3, ADGRG6, ADGRL2, AKR1B10, ALDH4A1, ANKRD11, ANPEP, APOB, APOD, APOH, ASPH, ASPN, ASRGL1, ATAD2, ATG3, ATP1A2, ATP2A2, ATXN1, BAD, BAG2, BMPR1A, BST2,
CA12, CALD1, CCDC86, CCL20, CCND2, CCNG2, CD320, CDC20, CDCP1, CFD, CHIC2, CHKA, CHN1, CKB, CKS2, CNDP2, CNOT4, COL15A1, COL4A5, COL5A2, COL6A1, CPD, CRAT, CUL1, CUX1,
CXCL13, DBI, DCHS1, DDX39A, DDX3X, DES, DHRS2, DKC1, DLD, DNAJC7, DPT, EDN3, EDRF1, EFEMP1, EIF2S3, EIF4G1, ELANE, ELOVL2, ENTPD1, EPN2, ERLIN1, ESPL1, ESR1, EXOSC4, FANCI,
FASN, FBLN1, FBLN2, FBN2, FDX1, FGA, FGB, FGFBP1, FGFR1, FGFR2, FGG, FKBP5, FNDC3B, G6PD, GABRE, GALNS, GAS1, GCNT3, GLUL, GNA11, GNAS, GOLGA8A, GOLM1, GPM6B, GRB14,
GRWD1, HHEX, HIRA, HK2, HMG20B, HOXA11, HOXB6, HOXC6, HSPA4L, HTRA1, IGF2BP3, IGFBP2, IGFBP5, IL1RAP, IL6ST, IMPDH1, ITIH5, KANK2, KDM6A, KIF20A, KLHL23, LAMB1, LGALS3BP, LGR4, LMO4,
LRIG1, LRRFIP1, LYZ, MAN1A2, MAOA, MBD2, MECOM, MEIS2, MFAP4, MFSD12, MGP, MKI67, MMP2, MMP9, MPZL2, MRPL34, MSX1, MT1G, MT1H, MT1X, MT2A, MTUS1, MX1, MXRA5, NBPF10,
NCAM1, NCK1, NCOA6, NPTX1, NR2F2, NUDT9, NUP85, NXN, OSR2, PAFAH1B1, PARP12, PAX6, PAXIP1, PCLAF, PCNA, PCP4, PDAP1, PDCD4, PDGFC, PDIA3, PHF10, PI4KA, PIAS1, PIK3C2B, PITPNC1,
PLAAT4, PLOD2, PLTP, PNMA8A, PNN, POLE, PPP1R1A, PRDX2, PRKCB, PTGER3, PUDP, RAD23B, RAD51C, RAD9A, RAMP1, RBBP7, REG1A, REG3A, REV3L, RNF6, ROBO1, S100P, SCD, SDF2L1, SERPINA3,
SERPINF1, SERPING1, SETBP1, SFRP1, SLC19A2, SLC24A3, SLC27A3, SLC30A1, SLC39A6, SLC6A8, SMC1A, SMTN, SNAP25, SNX1, SOBP, SPARCL1, SPINK1, SRPX, SRRM2, SSX2IP, SUV39H1, SVIL, TACC2, TACC3, TAP1,
TBL1X, TCN1, TESC, THSD7A, TM4SF4, TMT1A, TNC, TPSAB1, TPSB2, TRAPPC3, TRIM9, TUBG1, TXNL4A, TYROBP, UAP1, USP3, YME1L1, ZBTB16, ZCCHC24, ZNF185, ZNF516

Down-regulated or lower (245):
ACTA1, ACTA2, ADD3, ADGRF5, AGTR1, AK1, AK5, AKR1B1, AKR7A2, AKT3, ALCAM, AMACR, AMIGO2, ANOS1, AOC1, ARMCX2, ATF3, ATP10A, ATP8A1, BASP1, BBOX1, BEX3, BEX4, BHLHE41, BNIP3L,
CCN1, CCN2, CCN3, CCND1, CD52, CD84, CDC42EP3, CDH3, CEACAM5, CEMIP, CHAC1, CHI3L1, CHST15, CLCN3, CLDN3, CLDN4, CLEC2D, CLEC7A, CLIC5, COL10A1, COL11A1, COL4A3, COMP, CRIM1, CSTB,
CTSO, CTSS, CX3CR1, CXCL12, CXCL2, CYP4B1, DDIT4, DDX3Y, DIPK1A, DKK3, DLK1, DOK5, EDNRB, EFNB2, EGR3, EHD3, EIF1AY, ENC1, ENG, ENPP4, EPYC, EZR, FABP7, FAM171A1, FAR2,
FCER1A, FLG, FLI1, FMO2, FOLR1, FOSB, FSCN1, FZD6, GGH, GIMAP4, GIMAP6, GLS, GNAI1, GRAMD2B, GSPT2, HDAC9, HLA-DQA1, HMGCS2, HMOX1, HNMT, HSD17B11, HSPA2, HSPA8, ICAM2, ID3,
ID4, IFNAR1, IL20RA, IL7, IL7R, INHBA, ITGA8, ITGBL1, JCHAIN, KCNJ2, KDM5D, KHDRBS3, KLF10, KLF2, KLK6, KRAS, KRT14, KRT15, KRT17, KRT19, KRT5, KRT6A, KRT7, LAMC2, LAMP3,
LAPTM4B, LBH, LCK, LEPR, LGR5, LIF, LIMCH1, LMNA, LSP1, LXN, LY75, LY96, MAGI2, MALL, MAP3K5, MAP7, MARCKS, MB, MBP, MEF2C, MEST, MFAP3L, MLF1, MMP12, MSN,
MYB, MYCL, MYLK, NDNF, NEBL, NEDD9, NFASC, NID2, NKX2-1, NMU, NPR3, NR1D2, NR4A1, NTRK2, NUAK1, OXTR, P4HA1, PADI2, PAPSS2, PDZK1IP1, PF4, PFKL, PIEZO2, PLAT, PPBP,
PRKCQ, PTGDR, PTPRE, PTPRK, PUF60, QDPR, QPCT, RAB11FIP1, RAB14, RAB27A, RAP2A, RBM3, RCAN1, RCN1, RECK, RGS4, RNASE6, RPL39L, RPS4Y1, S100A2, S100A7, SCGB1A1, SCN3A, SEMA5A, SERPINB5,
SERPINE2, SFTPA2, SIK1, SKAP2, SLAMF7, SLC17A3, SLC39A8, SLC67A1, SLC7A11, SORBS2, SOSTDC1, SPAG16, SPINT2, SPON1, SPP1, SRGN, ST8SIA4, SYNJ2, TACSTD2, TAGLN, TARBP1, TBC1D4, TCEAL4, TCEAL9, TCTA,
THBS1, TLR4, TM4SF1, TMEM176A, TMEM268, TNFRSF11B, TNFSF10, TNNC1, TOX, TRIB1, TRIB2, TSPYL5, TUFT1, TYRP1, USP9Y, VCAM1, VOPP1, WFDC2, ZBTB38, ZNF274
